# CPC003 VCAP 6H-hoechst  33342 (cell permeable) (bisbenzimide)-10.0

Organism: Homo sapiens
Source: Enrichr library LINCS L1000 Chem Pert
Set type: genes differentially expressed after treatment with a drug or compound
Resource: https://clue.io/

Up-regulated or higher (32):
WSB1 CALCRL CCDC59 GHR ENPP1 NPY PTMA EPS8 ATG4A PRCP CCL17 CDC14B TMEM230 ARHGAP26 PNLIPRP2 APMAP NR2F6 CDT1 ITGB3 CCKAR ARHGAP19 RASGRF1 UBQLN2 ATP6V0E1 CUL9
RARB EPHA3 MYC C11orf71 ST3GAL6 NPBWR2 DPT

Down-regulated or lower (16):
- ACO2 (aconitase 2)
- ANKRD10 (ankyrin repeat domain 10)
- CAPNS1 (calpain small subunit 1)
- CAPRIN1 (cell cycle associated protein 1)
- CASP6 (caspase 6)
- CCDC33 (coiled-coil domain containing 33)
- CEP85 (centrosomal protein 85)
- CIAO3 (cytosolic iron-sulfur assembly component 3)
- CROCC (ciliary rootlet coiled-coil, rootletin)
- CYB5B (cytochrome b5 type B)
- EED (embryonic ectoderm development)
- FAM13A (family with sequence similarity 13 member A)
- GOSR1 (golgi SNAP receptor complex member 1)
- GRK4 (G protein-coupled receptor kinase 4)
- NUP93 (nucleoporin 93)
- ZNF10 (zinc finger protein 10)
